Organism: Mus musculus
Source: Enrichr library Gene Perturbations from GEO
Set type: genes differentially expressed after knockdown, knockout, mutation or overexpression of the named gene
Resource: http://www.ncbi.nlm.nih.gov/geo/

Up-regulated or higher (396):
Prex2, Klf4, Ddx4, Anxa3, Klk1b22, Zfp819, Dkkl1, 1700001L05Rik, Stag3, Klhl13, Fbp2, Xlr, Mup6, Nr5a2, Otx2, Cubn, Grem1, Pcsk1n, S100a6, Cep55, Rhox5, Anxa4, Slc34a2, Magohb, Uchl1,
Dnajc6, Serpinb9c, Cxcl16, Serpine1, Zfp980, Cdo1, Rhox9, Sox2, Phf11d, Pierce1, Alpl, Ca12, Raet1a, H2ac1, Zfp268, Sgk3, Gpa33, Plk3, Ggct, Frk, Slc6a14, Dennd2c, Oas1a, Hsd17b14, Gtsf1l,
Ooep, Nckap1l, Gca, Ephx2, Pramel13, Serpinb6b, Magec2, Sema3d, Trap1a, Manba, Esrrb, Glrx, Rhox6, Mybl2, Dab1, Syna, Gstm5, Hs3st1, Il1rl2, Nanog, Rhox13, Serpinb9d, Pls1, Lefty1, Serpinb1a,
Mme, Pygl, Srgn, Cfap144, Zfp36l3, Dppa2, Aspa, Ldoc1, H2-L, Khdc3, Gkn2, Dppa3, Fam90a1b, Dazl, Dnmt3l, S100g, Pparg, Raet1e, Mt2, Sfrp4, Bcl2l14, Zfp986, Rbm47, Nrn1, Morc1,
Prxl2a, Mylpf, Lix1, Slc40a1, Ano3, Cripto, Upp1, Gm5424, Lgals9, Alyreffm9, Zdhhc23, Gm15085, Nostrin, Fnd3c2, Nodal, Sbsn, Stk31, C1s1, Etnk2, Folr1, F3, Cobl, Ppbp, Enpp3, Adh1,
Hpse, Zfp600, Catsperz, Npnt, L1td1, As3mt, Tfcp2l1, Hsf2bp, Scml2, Mlkl, Tacstd2, Mreg, Zic3, Fmr1nb, Aqp3, Liph, Ca8, Hoxa10, Bcat1, Tinagl1, Foxd1, Ceacam1, Olr1, Tpbpa, Fabp3,
Mgat4a, Apobec3, Dppa4, Enpp4, Necab1, Cd9, Zic1, Actr3b, Magea9, Arhgef6, D630023F18Rik, Mcf2, Snord115, Ddx3y, Hspb1, Eps8, Hck, Slc29a1, Slc52a3, Ankrd45, Penk, Naaa, Cped1, Mbnl3, Zfp997,
Mal2, Zfp979, Mpzl2, Cdkn2a, Slc25a31, Lonrf3, Hoxc12, Mkrn1-ps1, Fut9, Gdf3, Sfmbt2, Pmaip1, Rassf9, Slc1a1, Rigi, Msantd5f6, Adam23, Pepf, Cox7a1, Stmn2, Serpinb9e, Ctsc, C330018D20Rik, Capsl, Mageb16-ps1,
Eif2s3y, Slco2a1, Rpl39l, Septin4, Rbpj, Gm13043, Crygd, Mt1, Krt7, Stat4, Sox15, H60b, Nppb, Kng1, Zfp998, Tns4, Abcb1b, Ldhb, Pramel3a, Gstk1, Sycp3, Moxd1, Ifit1, Prrx1, Apoc1,
Six1, Etv5, Jam2, Mlf1, Ttc39b, Rdh10, Tdpoz3, Abhd3, Elmod1, Vtcn1, Sohlh2, Ckb, Clps, Aoc1l1, Cxcl15, Tcl1, Anxa1, Rtp4, Hoxa11, Pdk4, Taf7l, Rsad2, Cck, Lgals3, Cnpy1,
Pcsk6, Eif1ad7, Igfbp7, Hoxd10, Vnn1, Eif1ad6, Satb2, Nkain4, Xlr4c, Chchd10, Dmrt1, Zfp640, Slc9b1, Triml1, Lipo1, Slc15a1, Gm17449, Nr0b1, Ccnb1ip1, Nptx2, Tdh, Dppa5a, Rbm44, Zscan4b, Emp1,
Nup62cl, Smpdl3a, Mmp3, Lefty2, Klk8, Pou5f1, Uty, Rex2, Mir675, Pla2g7, Mgll, Nxt2, Meioc, Syce1, C77370, Spic, Coxfa4l3, Utf1, Zfp42, Pla2g1b, Lrrc2, Map7d2, Pla2g10, Tex11, Zfp296,
Prdm14, Usp18, Aqp8, Lncenc1, Ptn, Slitrk6, Dppa1, Edn1, Tdrd12, Calcoco2, Serpine2, Slc7a7, Hoxd11, Zfp459, Plbd1, AU018091, Tfap2c, Porcn, Triml2, Nfatc2ip, Npl, Serinc2, Gc, Slc7a3, Ppp2r2c,
Nefl, Gjb2, Parp12, Eddm13, Osr2, 2410137M14Rik, M1ap, Fam81a, Xlr5a, Syt9, Gpr50, Klf5, Rasgrp1, Tslp, Zyg11a, Ccn3, Spry4, Serpinb9g, Pipox, Hoxd13, Grik3, Tbx15, Trpa1, Snord116, Rpl10l,
Afp, Fbxo15, Gjb3, Elf3, Serpinb9b, Cpt1a, Plet1, Mymx, A2m, Pcolce2, Ldaf1, Rassf4, Lrrc34, Sfn, Fgf4, Aldh1a2, Gm2a, Cth, BC049692, Calb2, Ly6a, Kyat3, Glrb, Sema3c, Gbp2,
AU015836, Htra1, Rnf17, Gpc4, Ebf1, Bclaf3, Gprc5a, Xlr3b, Oas1c, Spp1, Slc6a12, Mir181b-1, Cldn1, Mkrn1, Slc25a20, Myof, Raet1b, Oasl2, Mael, Smc1b, Lrrc15

Down-regulated or lower (204):
Abcb10, Acta2, Actc1, Adam12, Adamts2, Adamts3, Adgra2, Adgrl4, AF357355, Ahsp, Ajap1, Alas2, Amer3, Aplnr, Asb12, Bnc1, B130016D09Rik, B930036N10Rik, Bcl6b, Bmp2, Bmp5, Capn2, Cbln1, Ccdc80, Ccl3,
Cd59a, Cd93, Cdh2, Cdh5, Cfc1, Chst15, Cobll1, Col1a1, Col1a2, Colec12, Cpne7, Crb2, Ctla2a, Ctla2b, Ctse, Ctso, Dok4, E330027M22Rik, Ece1, Ecscr, Ednra, Eed, Efna1, Egfl7, Epb42,
Epor, F2rl2, Fgfr3, Flnc, Fmo1, Foxf1, Foxh1, Fzd4, G530011O06Rik, Gata1, Gfi1b, Gfra2, Gnao1, Grap2, Gria2, Gypa, Hand1, Hand2, Has2, Hba-a1, Hba-x, Hbb-b1, Hbb-bh1, Hbb-bt, Hbb-y,
Ppox, Hey2, Hoxb2, Hsd11b2, Igsf11, Ikzf1, Itga4, Kdr, Kel, Klf1, Klhl4, Klhl6, Lcp2, Lin28a, Lmo2, Lrrn4, Lrrc17, Lum, Mcpt2, Mef2c, Meg3, Mid1, Mid1ip1, Mir134, Mir145a,
Mir154, Mir300, Mir323, Mir329, Mir377, Mir379, Mir380, Mir382, Mir410, Mir485, Mir496a, Mir539, Mir541, Mmp15, Mogat2, Mrc1, Ms4a4d, Msx1, Msx2, Myl9, Myrf, Nexn, Nfe2, Nfxl1, Nr1h5,
Nrp1, Nxpe2, Oit3, Olfml2b, Or8c15, P2rx1, Pcdh7, Pfkfb4, Pkdcc, Pkhd1l1, Plek, Plppr5, Plxna4, Podxl, Popdc2, Postn, Prdm6, Prkar2b, Prnp, Prtg, Ptpn13, Ptpre, Rasgrp3, Reln, Rgs18,
Rgs5, Rhag, Rhoj, Rian, Rspo3, Runx1, Runx1t1, S1pr1, Scn7a, Sema6d, Slc18a2, Slc25a37, Slc30a10, Slc38a5, Slc4a1, Slc6a9, Slit2, Slit3, Smad6, Smarcd3, Smoc2, Snai2, Snca, Snord58b, Spin2c,
Spink1, Spta1, Stard8, Sv2a, Svep1, Tac2, Tbx20, Tdo2, Tek, Tgfb1, Tie1, Tmem108, Tnnc1, Tnni1, Tnnt2, Trim10, Trim12a, Tspan18, Tspan32, Tstd2, Upk1b, Upk3b, Usp13, Vav3, Vrtn,
Wnt2, Zeb2, Zfp711, Zfpm1

Gene list: Eed KO mouse GSE49305 sample 1482
Study: GSE49305
